# candesartan DB00796 rat GSE2739 sample 2687

Organism: Rattus norvegicus
Source: Enrichr library Drug Perturbations from GEO
Set type: genes differentially expressed after treatment with a drug or compound
Resource: http://www.ncbi.nlm.nih.gov/geo/

Up-regulated or higher (230):
Ackr3, Acta2, Acvrl1, Agrn, Ahnak, Ak3, Ak4, Alpl, Anxa2, Anxa5, Atp2c1, Atp5f1e, Atp5pd, Atrn, B2m, Bclaf1, Becn1, Bnip3l, Btg1, Btg2, C1d, Calm2, Capg, Capn2, Capza2,
Casp1, Cd48, Cd59b, Cdc42, Cfb, Churc1, Cltc, Cnbp, Cnn3, Col1a1, Col4a5, Copz1, Cox7b, Cpe, Crispld2, Csde1, Cycs, Dab2, Ddx3x, Degs2, Dhx9, Dmtf1, Dock9, Dusp1, Edn1,
Eef1a1, Eef1g, Egr1, Eif4a2, Eif4g2, Eif5b, Eloc, F2r, Fbln5, Fhip2a, Fmo1, Fstl1, Gdi2, Glud1, Gng11, Gng5, Gsta4, Gucy1b1, HBA1, Hbb-b1, Hnrnpa3, HNRNPA3-PS1, Hsd3b7, Icam2,
Id2, Idi1, Ifitm3, Il33, Itgb1, Ivns1abp, Jag1, Kank2, Kdr, Klf4, Klf9, Lgals9, Hbbl1, LOC100361259, LOC100361879, LOC100362049, LOC100363434, Rps24l7, LOC100365106, LOC100366233, LOC499182, LOC499355, Rpl32l3, Cox6b1, Ltbp1,
Maoa, Maob, Map3k1, Map3k12, Matr3, Mdfic, Mfge8, Mgp, Morf4l2, Mpzl1, mt-Cytb, mt-Nd1, mt-Nd2, mt-Nd5, Mycbp2, Myh11, Myl12a, Myl12b, Myl6b, Naca, Ncoa4, Ndufa8, Ndufc1, Nek7, Nfkbia,
Notch1, Ocln, Pdha1, Pf4, Pfdn2, Plat, Pls3, Pmepa1, Pomp, Psma6, Psmb3, Psmd11, Ptn, Ptprr, Rab11a, Rab6a, Rap1b, Rapgef4, Rbpms, Rpl10, Rpl10a, Rpl11, Rpl17, Rpl17-ps1, Rpl19,
Rpl21, Rpl22, Rpl23, Rpl24, Rpl26, Rpl27, Rpl3, Rpl30, Rpl31, Rpl35, Rpl36, Rpl36al1, Rpl37, Rpl39, Rpl4, Rpl41, Rpl5, Rpl9, Rplp2, Rps11, Rps12, Rps14, Rps15a, Rps17, Rps18,
Rps19, Rps21, Rps23, Rps25, Rps26, Rps27a, Rps27l, Rps29, Rps3, Rps4x, Rps6, Rps7, Rps8, Rps9, Rpsa, RT1-CE16, RT1-S3, Sdcbp, Sec62, Selenop, Serpinb9, Sfxn3, Sh3kbp1, Slc25a51, Slc2a1,
SLCO1A2, Sncg, Snrpel1, Sorbs2, Sparc, Ssr3, St6gal1, Sult1a1, Tagln, Tcp11l2, Tfrc, Tjp1, Tma7, Tmem47, Tmsb4x, Tnfrsf11b, Tnks2, Tpt1, Trrap, Tsc22d1, Tspan8, Ttc3, Tuba1b, Vamp3, Vim,
Wbp4, Xdh, Ywhab, Zfand6, Zfp36l1, Zfp386

Down-regulated or lower (369):
Abcb6 Actb Actg1 Add1 Adgrl1 Agt Akt1 Aldoa Anapc5 Ap2m1 Apbb1 Aph1a Apod Apoe App Aqp4 Arc Arf1 Arf3 Arf5 Arhgap39 Atf3 Atp1a1 Atp1b1 Atp1b2
Atp2a2 Atp5f1a Atp5f1b Atp6v0c Atp9b Bax Bcan Bcl2l1 Bhlhe41 Bin1 Bsg C1qb Calm3 Camk2b Camk2n1 Capns1 Cavin3 Cd151 Cd81 Cd9 Cdc37 Cds1 Celsr2 Chgb Chn1
Ckb Clcn3 Clu Cnksr3 Cnp Cntnap1 Coro1b Cox4i1 Cox5a Cox7a2l Cox8a Cpd Cpsf4 Crip2 Cryab Csnk1g2 Csnk2b Cspg5 Csrp1 Cst3 Ctbp1 Ctsb Ctsd Ctss Cx3cl1
Cxcl14 Cyc1 Cyp51 Dbn1 Dctn1 Ddc Ddr1 Dgkz Dhcr7 Dlg4 Dnaja4 Dnajb1 Dnm1 Dpy19l1 Dync1i1 Eef2 Ehd4 Eif4h Enpp2 Erp29 Fabp6 Faim2 Fasn Fez1 Fgfr2
Fkbp1a Flot1 Flt1 Fnta Fth1 Fxyd1 Gaa Gabbr1 Gamt Gapdh Gatm Gde1 Gdi1 Gfap Gja1 Gjb1 Glul Gm2a Gna12 Gnai2 Gnao1 Gnb2 Got1 Gpc1 Gpd1
Gpt Grb2 Grik5 Grina Grm3 Gstm7 Gstp1 Gtf3c1 H3f3b Hadhb Hcrt Hdlbp Hgs Hmgcs1 Hnrnpab Hnrnpk Hpca Hsp90ab1 Hspa1a Hspa1b Hspa8 Hspb1 Inpp4a Itga1 Itm2b
Jtb Jun Klk6 Lamp1 Lcat Lemd2 Litaf Aatk LOC100364212 LOC257642 RT1-T24-4 Rnf130 Ndufs6 Scd3 LOC687048 Mag Mal Map1lc3a Map3k3 Mapk3 Mapk8ip1 Mapk8ip2 Mapt Matk Mboat7
Mbp Mdh1 Mdh2 Mif Mllt10 Mog Mpc1 Mrfap1 Mrpl3 Msmo1 mt-Co2 mt-Nd4 Mt3 Mtarc2 Myl6 Myrf Napa Ncam1 Ndrg2 Ndrg4 Ndufb2 Ndufb4 Ndufb9 Ndufc2 Ndufs7
Nedd4 Nell2 Nos1ap Npepps Nptn Ca2 Nr4a1 Nrgn Nrn1 Ntm Ntsr2 Nucb1 Oaz1 Olfm1 Olr1469 Or10al5b P4hb Pacsin2 Paics Papss1 Pcbp4 Pcdhga1 Pcna Pcnx3 Pcyt2
Pea15 Pebp1 Pex14 Pfn1 Phgdh Phldb1 Pim3 Pin1 Pja2 Pkm Plekha1 Pllp Plp1 Plpp2 Plpp3 Pmp22 Pou3f3 Ppia Ppp1cc Ppp2r1a Ppp2r5a Prdx2 Prkar1a Prnp Psap
Psat1 Psmb5 Ptgds Ptma Ptms Ptov1 Ptpn5 Ptprs Pygb Qdpr Rab10 Rab11b Rab1b Rabac1 Rack1 Ralgds Rara Rbfox2 Reep2 Rgcc Kiaa0930 RGD1562409 Rhoa Rhob Rnf112
Rpl18a Rpl6 Rpl7a Rplp0 Rps16 Rps2 RT1-CE12 RT1-Cl RT1-A Rtn1 S100b Scamp1 Scarb1 Scd Scn1a Scn1b Sdc4 Sdha Serbp1 Serpine2 Sgk1 Sgta Sirpa Sirt2 Slc12a5
Slc1a3 Slc20a2 Slc25a1 Slc25a17 Slc25a3 Slc25a4 Slc25a5 Slc27a1 Slc3a2 Slc4a3 Slc6a1 Slc6a6 Slc6a9 Slc7a5 Snap25 Snrnp70 Snrpb Snrpn Sort1 Sox10 Sparcl1 Spock2 Spry1 Sptbn2 Sqle
Sqstm1 Srebf1 Srpk2 Ssh3 Stard3 Stmn1 Stmn4 Stx1b Stxbp1 Syt11 Taldo1 Tcn2 Tecr Tf Tkt Tln1 Tmbim6 Tmed10 Tmem59 Tnk2 Tpi1 Tprg1l Trim8 Tspan17 Tspan3
Ttr Tuba1a Tuba1c Tuba4a Tubb5 Txnip Uba52 Ubald1 Ubb Ubc Ube2j2 Ubqln1 Uchl1 Ugt8 Unc5b Vcp Vtn Wfdc1 Ywhag

Study: GSE2739
